Gene list: 100nM ATRA GSE60956 mcf7:186
Species: Homo sapiens
Database: Enrichr library MCF7 Perturbations from GEO
Study: GSE60956
Set type: genes differentially expressed in MCF7 cells after a perturbation
Resource: http://www.ncbi.nlm.nih.gov/geo/

Up-regulated or higher (291):
CDKN2D, SMPD3, RPS24, RIDA, BATF, CLNS1A, CCDC47, TRIB3, SSR2, PABPC1, BNIP3, RPS10, RPL6, TGFBI, RPS27A, SNORA7A, SLC35C1, SPATS2L, CSTA, ODC1, ZKSCAN1, NPM3, PSME2, PROSER2, B2M,
SLC22A5, TMEM184B, HSPD1, RPS27, RPL10A, NPIPB6, PARK7, IARS1, MDK, EEIG1, EEF1G, EPB41L4A-AS1, PSMB4, RPS23, SREBF1, RPL27, SARNP, PSME1, KLHDC2, EIF3C, XBP1, BTG2, ABLIM1, RPS29, FBL,
COMTD1, SCARB1, ADCY3, ATF4, BAMBI, EFNA1, POP7, ZFYVE27, JDP2, CNNM4, RPS11, FAM174B, EPAS1, NCOR2, MARS1, HOXC13, ANAPC16, GAS5, UPF1, H4C3, MLPH, RPL41, SLC12A2, RPL26, DCTPP1,
NOTCH2, TPT1, RPL18A, BCAS3, EEF1B2, RPS2P32, HLA-F-AS1, SHMT2, SLC7A5, PYCR1, SEPTIN9, RPS8, PPA1, RPS3A, GPI, RPL10, TARS1, LXN, GUSB, HPDL, SEC61B, RPS14, RPL34, RPS25, H2AX,
SQSTM1, PHLDA1, DAP3, ECI1, SYNGR2, MGRN1, IRF2BP2, TFF1, CLDN3, CNPY2, NOP16, SRPRB, RILPL2, YIF1A, FAU, RPLP2, ELF3, PHGDH, NOP53, EIF1, RPSA, CERS2, CEBPB, GRN, CNP,
PNP, RNF7, MCRIP2, BZW1, RPS21, GCSH, RPL27A, RPL19, RGS10, USP39, BDKRB2, TMEM106C, RPS13, NOP58, SIX1, PREX1, FOXA1, ATP5PO, FIRRM, GCN1, TRIM37, BCL3, VMP1, CYP26A1, BLVRA,
RPS10P7, MRPL32, HMGN2P46, PSMG1, UQCRQ, RPS20, MGC10814, KXD1, MRPS34, RPL7A, CIAO2A, RPL21, HLA-B, GPR68, AKAP1, DHRS3, RPL10L, RPL36A, RPS28, BRK1, MYC, SERPINA5, RAX2, RPL13A, RPLP1,
EIF3A, IFFO2, PRSS23, MYOF, TMEM59, TSC22D3, RPL36AL, PIGT, SNHG32, DAZAP2, TFF3, DHCR7, RPLP0P2, MBOAT1, WARS1, PRDX4, LMCD1, CNIH4, STRAP, RPL31, FKBP2, TMEM87A, RPL37A, PLAAT3, PCK2,
NBPF15, METRN, DDIT4, ASNS, NPIPB5, RPS6, NPIPA1, TMPRSS4, PSMD7, TMPRSS2, HOXA4, RNF181, CIB1, RPS6P6, RPL30, ATP5MC3, HINT1, ZFAS1, PTRH2, HMGN1, RPL14, MRPL21, SAT2, RPL13AP3, RPL13,
CBFA2T3, ATP1B1, HERPUD1, ANXA9, SNHG5, SERPINA3, EIF4EBP1, MRPS24, UBALD2, SAP30, PRKCD, ATXN2L, ELOC, MFSD1, RPL35A, RPL28, DDX47, NMB, GDF15, RPS7, VAMP8, RAMP1, NOL3, RPS18, LEFTY2,
RPLP0, JUND, ZNF217, MRPS25, FUT6, TMEM51, SMAD3, FAM162A, ATP8B2, ANG, NIBAN2, TAF6, CBS, BBC3, AHCY, RPL23, NACA2, GSTM3, RPS16, SULF1, NDUFAB1, RPS5, S100P, RPL23A, JTB,
GLA, ZNF710, SRI, NQO1, MICOS10, P4HB, ZFP36L1, HSPE1, TPD52L1, NR2F2, HOTAIRM1, H19, RPL3, NFKBIA, UQCRH, TNFAIP2

Down-regulated or lower (309):
ATP5F1B, CHMP2A, CD24, CXXC5, POTEF, CALCR, TCEAL4, DSP, LMNA, AREG, PTPRK, EPHA4, BCAM, H2BC9, PCBP1, FDPSP2, TPSG1, LAMTOR5, H2AC11, EMP2, NHERF1, TUBA1B, TINCR, SYT12, PHLDA2,
TUBA1C, UBE2I, LIG1, CCT3, RTN3, H2AC20, CHMP4A, QSOX1, AGR2, CDH1, H2BC14, BMP8B, SEMA4C, DKK1, EIF4G2, ECHS1, DYNLT3, DYNLL1, PRC1, NPNT, BEST1, TAGLN2, CLTC, KYNU, JUP,
TKT, BST2, IER2, IFI44L, THOC3, PSMB6, H3C13, MAFB, LBX1, RPS17, TRMT112, HCN2, EEF1D, HTATSF1, ARHGAP36, SPTSSB, PLEKHA4, PMEPA1, TUBB3, H3C15, ENO1, FTH1, HDGF, NME1, CDC25B,
H3C3, S100A11, RPS3, SUCO, PNMA1, H3C8, H3-5, S100A10, S100A6, GPR153, TUBB6, HOXA3, PHOX2A, TCEAL6, HOMER3, ACTL6A, HSPB1, H2BC17, H2BC12, LAGE3, RAB31, AP2M1, PSMD4, PFKP, CAV1,
GFRA1, ILF2, PSMB1, MGP, AURKAIP1, IGSF1, KPNA2, SRSF3, ATP5IF1, LYPD1, TRIP6, SPTSSA, SULF2, EEF1A2, GPER1, USP18, POTEE, EN2, HSPA8, ACTB, GALR3, COX8A, HCN4, EVL, FDPS,
ZNF579, JPT1, HS2ST1, PPP1CA, NUP62, DBI, CSTB, MYL12A, PLK2, LCE1D, CEP170B, H1-2, GLI4, LAMB3, KRT10, COL18A1, IFITM4P, TMEM175, H2AC17, PC, PPIA, NHSL3, PPP1R14B, RPL38, HSP90AA1,
RPL11, IFI27, IFI30, TUBB, YWHAZ, H3-4, H2AC25, CALM2, BTBD6, SLC2A4RG, EPOP, GPR150, ALDOA, EEF2, KRT19, H3C4, ISG20, CCT5, EDF1, TUBB4B, TMSB10, TUBB2A, H2AC19, PUF60, DDX1,
TUBA3D, PSMC3, HSPA1A, CCT7, EIF4A3, RAB15, LGALS1, RPL24, YWHAQ, ATP5MK, MBOAT7, NME2, LGALS3, IER5L, NUDC, SOD1, PPDPF, CSE1L, IFITM2, MSRB2, GATA3, LRFN4, KTN1, WDR6, PSMA3,
BCAP31, SYCE1L, DDX5, BRI3, HES7, IFI6, EIF2AK2, FBXO2, IFI44, STK26, S100A13, IFITM5, LAPTM4A, H3-3B, ACTG1, ACKR3, EGR1, PEBP1, STUB1, SERTAD1, FTL, GASK1B, ISG15, AARD, MYL6,
PKP3, METRNL, GTF3C6, CD63, SEMA3C, UTS2R, CLIC1, TPM1, HYPK, DRD4, PSMB5, TUBA4A, FUS, H2AJ, BZW2, BAG3, SRSF9, BCAS2, BASP1, H2AC12, ADRA2C, TST, PPIAP30, LOC644936, PRDX1,
IFITM1, FAM193B, XRCC6, TNFRSF12A, DOK7, ARPC3, IFITM3, NDUFS3, RPL8, KRT8, PARP10, IER5, FHL2, H3C2, PRPF6, UBC, PSMD6, STMN1, OGFR, CDC42EP5, NDUFA13, LOC100130331, H2BC13, KRT18, DDX39A,
COX6A2, H3C11, CD9, ARPC2, EIF4A1, MRPL28, FOXQ1, DNAJA1, ATP6AP1, COX6C, ADGRG1, SNRNP70, RHOC, CRABP2, H2AC7, NPAS3, BEX3, PTTG1, TACSTD2, IFIT1, LOXL1, H2BC7, ZFP36L2, H2AC15, LAMB2,
PSMC1, PODXL, MYL12B, TUBA1A, SLC10A3, FLJ22184, CD81, GNAS, CCN5
